Set: BRAF DRUG HUMAN GSE50791 SAMPLE 2542
Species: Homo sapiens
Database: KEA3, kinase perturbations GEO library
Content: genes that change after a single kinase is perturbed (GEO study)

Genes (268):
AARS1, PSMB1, DEDD2, SRSF9, MCM3, TRIB1, CDC37, MCM6, CST3, CKS1B, KRT8, TBCA, RHOC, POTEF, KLK6, RAC2, CMC2, TM4SF1, SCNN1A, NUDC, PSMC3, PRSS3, DDIT4, UCA1, EBP,
CDCA7, UGT1A1, ITPKA, PSMB6, FEN1, ISG20, FASN, MIF, YWHAZ, CKLF, TMSB10, TPT1, HPCAL1, KLF2, SLC16A3, CKS2, MYH9, POLE3, PGAM4, SERPINB1, GLRX, ACTG1, EIF3I, SNRPA1, BMP4,
TMED2, CDC20, LGALS1, LGMN, PSMC1, SOD1, ADORA2B, IFNGR2, EZR, H1-0, CLEC11A, RACK1, PGK1, PLIN2, NME1-NME2, MALL, SYPL1, CREB3L2, RPL27, GAPDH, SQLE, H4C3, ANXA2, CFL1, AURKA,
SLC52A2, EPHB6, BMP7, CCNB2, LMNA, ADAP1, NKD2, HSPH1, LDLR, RPS25, HDAC1, LASP1, SCD, EPDR1, TOMM6, TMCO1, LPXN, BCAP31, SLC20A1, ALDH3A1, OAZ1, COX8A, HMGCR, LDHA, CCT2,
MANF, TGFBI, NT5C, RPN1, DARS1, TMEM14A, ETFB, PIWIL1, GNB1, SLC35B1, SEPTIN9, CA9, EBNA1BP2, CALHM3, S100P, RPS14, ADM, POLR2H, NIBAN2, SAT1, DNAJA1, TMEM123, UBA52, CHCHD2, S100A4,
TPI1, TUBB, RPLP2, SHMT2, TMEM62, S100A11, YBX3, STARD10, S100A10, FLNB, HSPA5, PSMC2, CEBPB, SDF2L1, CENPV, FGF19, UBB, XBP1, TMSB4X, NUP37, CD81, SPRED1, RPS15, S100A16, CARHSP1,
PFKP, SERPINE2, DAD1, WFS1, IER3, FOXQ1, PSMB2, BTBD16, TNFRSF1B, AMY1C, PTTG1, CAVIN3, ERRFI1, EIF4A1, PGAM1, RSL24D1, TACSTD2, TUBB4B, HSPA8, DHX15, SEC61G, TNFRSF21, SPINT2, CAP1, TOMM40,
ARHGEF2, ALDOA, RPL18, PAICS, PPA1, GSTO1, TECR, RASSF7, ITGB4, EVPL, SLC2A1, POMP, TRABD, ALDOC, DNMT1, PLEK2, GPI, CEMIP, CCND3, BHLHE40, BAIAP2L1, HSP90AA1, NDRG1, HNRNPD, FERMT1,
TFF3, SNHG6, MRPL17, IGFBP4, CLIC1, SNRPB, PSMB7, S100A6, GJB2, TIMP1, RPL35, PERP, FGD5, NME1, TUBA1C, CTNNA1, TM4SF5, DNAJB11, COX17, CCT7, EFNB2, TRIB3, C19orf33, RAB5IF, SLC75A1,
ADSL, HSPA12A, ANXA1, ACTB, CHST15, YARS1, SERPINB5, PHLDA1, RAN, RPS5, ACTN4, B4GALT5, LAIR1, PKM, PRSS2, TST, ENO1, CIB1, PON2, F2R, MYL12B, ANP32B, TPM2, PUF60, DPYSL2,
LY6E, FSCN1, TPI1P2, EGR1, KRT19, CCND1, CTSB, PFN1, RPS21, AP2S1, TUBA1A, HSP90B1, TRMT112, PDIA6, SLC1A5, FDFT1, SLIRP, H2AZ1
